Gene list: PTK2
Organism: Homo sapiens
Source: Harmonizome dataset CM4AI KOLF21J CRISPRi Gene Perturbation Atlas
Set type: gene perturbation
Association: gene-gene perturbation associations by differential expression of gene A following perturbation of gene B
Measurement: gene expression by RNA-seq
protein tyrosine kinase 2. This gene encodes a cytoplasmic protein tyrosine kinase which is found concentrated in the focal adhesions that form between cells growing in the presence of extracellular matrix constituents. The encoded protein is a member of the FAK subfamily of protein tyrosine kinases but lacks significant sequence similarity to kinases from other subfamilies. Activation of this gene may be an important early step in cell growth and intracellular signal transduction pathways triggered in response to certain neural peptides or to cell interactions with the extracellular matrix. Several transcript variants encoding different isoforms have been found for this gene, but the full-length natures of only three of them have been determined. [provided by RefSeq, Dec 2010] (NCBI Entrez Gene Database, 5747)

Increased expression (270):
DLL4, OR2B11, CHRNB3, STK31, SLC22A6, FAM9B, DDX53, RUNX1, C1QL3, PIWIL2, GYS2, ATG4A, GMNC, MIA, MRO, TREML1, NAA11, MIP, PRDM16, RASSF6, BMP5, ACADS, AMPD1, TGM3, ALLC,
AGBL4, TMEM119, SPTLC3, DLK1, CGA, CACNA2D4, TRPM5, PLEK2, GREM2, VPREB3, ICAM2, ICAM4, GLB1L, POPDC2, CDCP2, AHSG, TNS2, BSND, CCDC42, IL5, TNFRSF13B, CYP2E1, ZEB2, CRB1, CD160,
NDST4, KLHL34, PKP1, SCARA5, SH2D6, PLIN4, PLEKHG7, RASL10A, FGF21, PDE6A, AGTR1, AKR7L, ZNF492, MS4A4A, GIP, ZNF285, FAM3D, AIFM3, SIM2, ADGB, ARSI, NOTUM, GUCY2F, B3GALT2, CD164L2,
MOGAT3, GGACT, HYKK, KCNRG, DDX43, NPSR1, MANSC4, HNRNPA1L2, PTPRH, TUBA3E, FNDC7, ZBTB12, CXCL14, KRABD1, RERGL, TMED6, FGR, CFAP299, GLYATL1B, SLC4A1, PEAK3, SRARP, DMRT1, SPHKAP, NPIPA6,
ITGA10, HLA-DOB, PSKH2, CCDC27, RSPH10B, OR2F1, RNF227, ANKS4B, ILDR2, CFAP157, CALR3, PRH2, INSM1, GLIPR1, FAM90A12, CITED1, PCDHAC2, FAM151A, CATSPERT, SMPD1, ZPBP, STRC, SAXO5, TYR, CTSS,
CIMAP1D, IRF2-DT, RIBC1, IL6ST-DT, LOC114841035, SPMIP9, DEFB136, DEFB135, ITGA8, GOLGA6C, TBC1D8, RASGEF1C, IFIT1B, PDC, PNLIPRP2, LRRC32, ECE2, ALAS2, NACA2, ONECUT3, IL12A, TNFSF8, ABO, PIK3C2G, FADS6,
PLGLB1, MYEOV, ABCA10, ACKR1, IER5L, TRAPPC3L, DNAJB13, FKBP6, CXCR6, CTAGE9, ODAD1, GLOD5, ADAMDEC1, SMIM38, TAS2R50, TENT5C, CCDC198, AQP7, ETNPPL, SLC7A14, GNGT2, OR56A4, HSD17B14, RSPH10B2, PIH1D2,
PHF24, BTNL2, WFDC1, CITED2, ACE, RFESD, PRKCI, KCTD12, PTPRN, MID2, TMEM200C, IFT70A, PANX1, CADM1, CYP20A1, PM20D2, ARHGAP42, RMP24, KCTD17, ATR, NFS1, RHBDD2, FYRD1, XYLB, CYP2S1,
WASF3, STIL, CPSF2, VPS25, SSNA1, NHLRC3, EYS, SOCS5, SMIM14, ZNF526, OR4D1, RHBG, SLC37A1, CFAP61, SLC45A1, CDHR1, ABI3BP, FGF23, DTD1, RIPK1, ARL6IP1, CAPN5, SLC22A15, LUC7L2, GXYLT1,
KIAA1549, FKBP1B, PTGIS, NSUN3, GSTZ1, PCDHA1, TMSB15C, TXNIP, SLC13A5, C2, BRINP2, SKAP1, ST13, TLR5, CARF, KMT2C, ARHGAP45, LAMTOR5, DAB2IP, ZNF620, RMND1, LCK, ZRSR2, SUGP2, UBTD1,
EFNA4, RERE, ZNF207, SIRPA, TOE1, BTRC, TNPO1, UBN2, FOXO1, TST, BMPR1A, KCNH4, CHST12, UNC119, PTPRT, MSANTD2, POP7, GCC1, CNTNAP3B, NPLOC4

Decreased expression (113):
- FGF16 (fibroblast growth factor 16)
- CNTD1 (cyclin N-terminal domain containing 1)
- A2M (alpha-2-macroglobulin)
- PKD1L1 (polycystin 1 like 1, transient receptor potential channel interacting)
- INSYN1 (inhibitory synaptic factor 1)
- TTLL10 (tubulin tyrosine ligase like 10)
- IZUMO2 (IZUMO family member 2)
- KRTAP5-11 (keratin associated protein 5-11)
- SBK2 (SH3 domain binding kinase family member 2)
- SHD (Src homology 2 domain containing transforming protein D)
- SULT1A2 (sulfotransferase family 1A member 2)
- C6orf52 (chromosome 6 open reading frame 52)
- ACSM1 (acyl-CoA synthetase medium chain family member 1)
- PCDHB9 (protocadherin beta 9)
- CCDC63 (coiled-coil domain containing 63)
- POU3F4 (POU class 3 homeobox 4)
- EPHA10 (EPH receptor A10)
- KIF19 (kinesin family member 19)
- NTN5 (netrin 5)
- MTSS2 (MTSS I-BAR domain containing 2)
- ANKRD44 (ankyrin repeat domain 44)
- NPY (neuropeptide Y)
- TMPRSS11D (transmembrane serine protease 11D)
- CAPN3 (calpain 3)
- AGAP4 (ArfGAP with GTPase domain, ankyrin repeat and PH domain 4)
- RIPK4 (receptor interacting serine/threonine kinase 4)
- DCST2 (DC-STAMP domain containing 2)
- IGSF6 (immunoglobulin superfamily member 6)
- PPME1 (protein phosphatase methylesterase 1)
- ZNF578 (zinc finger protein 578)
- PTK2 (protein tyrosine kinase 2)
- EIF4B (eukaryotic translation initiation factor 4B)
- LAMP1 (lysosome associated membrane protein 1)
- NRSN2 (neurensin 2)
- ZYG11A (zyg-11 family member A, cell cycle regulator)
- BOP1 (BOP1 ribosomal biogenesis factor)
- MNT (MAX network transcriptional repressor)
- BICRAL (BICRA like chromatin remodeling complex associated protein)
- XXYLT1 (xyloside xylosyltransferase 1)
- KLHDC3 (kelch domain containing 3)
- SCARB1 (scavenger receptor class B member 1)
- RASSF5 (Ras association domain family member 5)
- VDR (vitamin D receptor)
- C10orf95 (chromosome 10 open reading frame 95)
- CRYAB (crystallin alpha B)
- PTGR3 (prostaglandin reductase 3)
- SEMA3B (semaphorin 3B)
- H1-1 (H1.1 linker histone, cluster member)
- IQSEC3 (IQ motif and Sec7 domain ArfGEF 3)
- TNFSF12 (TNF superfamily member 12)
- SMYD4 (SET and MYND domain containing 4)
- MSS51 (MSS51 mitochondrial translational activator)
- MAST3 (microtubule associated serine/threonine kinase 3)
- TRRAP (transformation/transcription domain associated protein)
- CDK10 (cyclin dependent kinase 10)
- ITPR1 (inositol 1,4,5-trisphosphate receptor type 1)
- PEX5L (peroxisomal biogenesis factor 5 like)
- PRXL2B (peroxiredoxin like 2B)
- TNFRSF1A (TNF receptor superfamily member 1A)
- ZNF649 (zinc finger protein 649)
- MFN2 (mitofusin 2)
- EXT1 (exostosin glycosyltransferase 1)
- TSR2 (TSR2 ribosome maturation factor)
- DEPTOR (DEP domain containing MTOR interacting protein)
- NOX4 (NADPH oxidase 4)
- FLRT1 (fibronectin leucine rich transmembrane protein 1)
- PLAC8L1 (PLAC8 like 1)
- CCDC51 (coiled-coil domain containing 51)
- TNFAIP6 (TNF alpha induced protein 6)
- AKR1E2 (aldo-keto reductase family 1 member E2)
- TRIM61 (tripartite motif containing 61)
- VARS2 (valyl-tRNA synthetase 2, mitochondrial)
- CSGALNACT1 (chondroitin sulfate N-acetylgalactosaminyltransferase 1)
- ZNF181 (zinc finger protein 181)
- EMILIN3 (elastin microfibril interfacer 3)
- KLHL26 (kelch like family member 26)
- NRP1 (neuropilin 1)
- PLA2G7 (phospholipase A2 group VII)
- BMP4 (bone morphogenetic protein 4)
- HYAL1 (hyaluronidase 1)
- ITSN1 (intersectin 1)
- KIF2C (kinesin family member 2C)
- DTD2 (D-aminoacyl-tRNA deacylase 2)
- ISG20L2 (interferon stimulated exonuclease gene 20 like 2)
- TUBGCP5 (tubulin gamma complex component 5)
- MYH11 (myosin heavy chain 11)
- RND1 (Rho family GTPase 1)
- GCNT7 (glucosaminyl (N-acetyl) transferase family member 7)
- LOC730098 (uncharacterized LOC730098)
- GATAD1 (GATA zinc finger domain containing 1)
- JCAD (junctional cadherin 5 associated)
- ITGB4 (integrin subunit beta 4)
- BUB1B-PAK6 (BUB1B-PAK6 readthrough)
- PHAF1 (phagophore assembly factor 1)
- CGRRF1 (cell growth regulator with ring finger domain 1)
- TTBK2 (tau tubulin kinase 2)
- HMGB2 (high mobility group box 2)
- EBPL (EBP like)
- SEH1L (SEH1 like nucleoporin)
- NKAIN1 (sodium/potassium transporting ATPase interacting 1)
- GMEB2 (glucocorticoid modulatory element binding protein 2)
- ZNF223 (zinc finger protein 223)
- ZFYVE16 (zinc finger FYVE-type containing 16)
- SCO1 (synthesis of cytochrome C oxidase 1)
- FZD7 (frizzled class receptor 7)
- MRPL38 (mitochondrial ribosomal protein L38)
- CTU1 (cytosolic thiouridylase subunit 1)
- TXK (TXK tyrosine kinase)
- IFITM2 (interferon induced transmembrane protein 2)
- ZNF778 (zinc finger protein 778)
- HSBP1 (heat shock factor binding protein 1)
- FNDC4 (fibronectin type III domain containing 4)
- AFG2B (AAA ATPase AFG2B)
